Organism: Homo sapiens
Source: Enrichr library LINCS L1000 Chem Pert
Set type: genes differentially expressed after treatment with a drug or compound
Resource: https://clue.io/

Up-regulated or higher (39):
- ANGPT2 (angiopoietin 2)
- APOC4 (apolipoprotein C4)
- ASGR2 (asialoglycoprotein receptor 2)
- ATP6V0C (ATPase H+ transporting V0 subunit c)
- ATXN7L1 (ataxin 7 like 1)
- BEST2 (bestrophin 2)
- BRCA2 (BRCA2 DNA repair associated)
- CCND2 (cyclin D2)
- CD36 (CD36 molecule (CD36 blood group))
- CD4 (CD4 molecule)
- CLDN7 (claudin 7)
- DOCK9 (dedicator of cytokinesis 9)
- DSN1 (DSN1 component of MIS12 kinetochore complex)
- ERG28 (ergosterol biosynthesis 28 homolog)
- GM2A (ganglioside GM2 activator)
- IARS2 (isoleucyl-tRNA synthetase 2, mitochondrial)
- ISL1 (ISL LIM homeobox 1)
- KAT7 (lysine acetyltransferase 7)
- KAZN (kazrin, periplakin interacting protein)
- KHDRBS3 (KH RNA binding domain containing, signal transduction associated 3)
- KIF17 (kinesin family member 17)
- LDHC (lactate dehydrogenase C)
- MRPL15 (mitochondrial ribosomal protein L15)
- MVB12B (multivesicular body subunit 12B)
- NUBP2 (NUBP iron-sulfur cluster assembly factor 2, cytosolic)
- PARM1 (prostate androgen-regulated mucin-like protein 1)
- PCLAF (PCNA clamp associated factor)
- PPP1R14B (protein phosphatase 1 regulatory inhibitor subunit 14B)
- PRY (PTPN13 like Y-linked)
- PXN (paxillin)
- RAD50 (RAD50 double strand break repair protein)
- RB1 (RB transcriptional corepressor 1)
- SOX11 (SRY-box transcription factor 11)
- SPAG1 (sperm associated antigen 1)
- SPINK2 (serine peptidase inhibitor Kazal type 2)
- SRC (SRC proto-oncogene, non-receptor tyrosine kinase)
- TAF1A (TATA-box binding protein associated factor, RNA polymerase I subunit A)
- TGFB1 (transforming growth factor beta 1)
- ZNF862 (zinc finger protein 862)

Down-regulated or lower (69):
- ABR (ABR activator of RhoGEF and GTPase)
- ACTG1 (actin gamma 1)
- AKAP17A (A-kinase anchoring protein 17A)
- ALDH9A1 (aldehyde dehydrogenase 9 family member A1)
- ALDOA (aldolase, fructose-bisphosphate A)
- ALOX5AP (arachidonate 5-lipoxygenase activating protein)
- APOBEC3G (apolipoprotein B mRNA editing enzyme catalytic subunit 3G)
- ARAP2 (ArfGAP with RhoGAP domain, ankyrin repeat and PH domain 2)
- ARHGEF18 (Rho/Rac guanine nucleotide exchange factor 18)
- ATP5F1D (ATP synthase F1 subunit delta)
- BCL6 (BCL6 transcription repressor)
- CASP2 (caspase 2)
- CCL17 (C-C motif chemokine ligand 17)
- CCL27 (C-C motif chemokine ligand 27)
- CCL4 (C-C motif chemokine ligand 4)
- CD164 (CD164 molecule)
- CD207 (CD207 molecule)
- CD80 (CD80 molecule)
- CDC14B (cell division cycle 14B)
- CDK16 (cyclin dependent kinase 16)
- CHD3 (chromodomain helicase DNA binding protein 3)
- CHEK1 (checkpoint kinase 1)
- CILP (cartilage intermediate layer protein)
- CIRBP (cold inducible RNA binding protein)
- CLEC1B (C-type lectin domain family 1 member B)
- COL6A1 (collagen type VI alpha 1 chain)
- COPS7B (COP9 signalosome subunit 7B)
- DHDDS (dehydrodolichyl diphosphate synthase subunit)
- DLEC1 (DLEC1 cilia and flagella associated protein)
- DTNA (dystrobrevin alpha)
- ELK4 (ETS transcription factor ELK4)
- EPB41L1 (erythrocyte membrane protein band 4.1 like 1)
- EYA2 (EYA transcriptional coactivator and phosphatase 2)
- FAM162A (family with sequence similarity 162 member A)
- FDFT1 (farnesyl-diphosphate farnesyltransferase 1)
- FRMPD1 (FERM and PDZ domain containing 1)
- FZD1 (frizzled class receptor 1)
- GJB3 (gap junction protein beta 3)
- GM2A (ganglioside GM2 activator)
- GRM4 (glutamate metabotropic receptor 4)
- HAVCR1 (hepatitis A virus cellular receptor 1)
- HLA-DRA (major histocompatibility complex, class II, DR alpha)
- HMGCR (3-hydroxy-3-methylglutaryl-CoA reductase)
- IDH3A (isocitrate dehydrogenase (NAD(+)) 3 catalytic subunit alpha)
- INPP4A (inositol polyphosphate-4-phosphatase type I A)
- IRF7 (interferon regulatory factor 7)
- KCNH6 (potassium voltage-gated channel subfamily H member 6)
- LSR (lipolysis stimulated lipoprotein receptor)
- MFNG (MFNG O-fucosylpeptide 3-beta-N-acetylglucosaminyltransferase)
- NAV2 (neuron navigator 2)
- NOL8 (nucleolar protein 8)
- NPM1 (nucleophosmin 1)
- NPY (neuropeptide Y)
- P2RY2 (purinergic receptor P2Y2)
- PIN1 (peptidylprolyl cis/trans isomerase, NIMA-interacting 1)
- PRAMEF11 (PRAME family member 11)
- RBCK1 (RANBP2-type and C3HC4-type zinc finger containing 1)
- RRP8 (ribosomal RNA processing 8)
- SNX13 (sorting nexin 13)
- TAF1D (TATA-box binding protein associated factor, RNA polymerase I subunit D)
- TAOK2 (TAO kinase 2)
- TAX1BP1 (Tax1 binding protein 1)
- TMCO1 (transmembrane and coiled-coil domains 1)
- TMEM106C (transmembrane protein 106C)
- TRPM3 (transient receptor potential cation channel subfamily M member 3)
- ZWILCH (zwilch kinetochore protein)
- ZWINT (ZW10 interacting kinetochore protein)
- ZXDB (zinc finger X-linked duplicated B)
- ZXDC (ZXD family zinc finger C)

Gene set: CPC014 NPC 24H-k784-3188-10.0
